Organism: Homo sapiens
Source: CM4AI KOLF21J CRISPRi Gene Perturbation Atlas, Harmonizome

Up-regulated genes (274):
LRRC36, HSPA1A, TMEM213, OTOF, TM7SF3, ENPP6, CTAGE4, TNRC6C, APOL6, CD36, TAS2R46, IL12B, GLIPR1L2, NBEA, DUSP10, FGF7, ZNF800, PGK1, ANK2, KLHL41, PPP1R27, SLC15A5, ZNF853, NETO1, NLRP9,
MGARP, CXCR2, IL21R, MSTO1, SRL, CAPN3, SLC1A3, CDC40, CAPS, ADGRG6, GABRR1, HHATL, PDP2, OLIG2, VPS28, CRYGS, ZNF785, PADI6, PLET1, ATP6V1E2, SLC52A1, NAA20, RNF182, IFNL4, MAP1LC3B2,
IL11RA, SPDYE12, KCNG2, ZNF382, STAC3, LGALS7B, HCRTR1, ITGAL, TENM2, NABP1, SHPK, RDX, CEP19, PGLYRP2, KLK14, JAM3, QNG1, H1-8, PXT1, UNC93A, C6orf58, ARFIP1, SERF1A, NAA11, PRND,
STYXL2, HSPA1B, EXTL1, UBE2G1, ABHD15, MUSK, PCDH11X, SYTL3, ZFP57, H2BW2, TUBB1, TMEM255B, MAN2B1, SPAG8, GLB1L, SHISA4, CXCL1, KCND3, MPZL2, NPPA, GFAP, CYP4Z1, CDC6, KCNC2, EFCAB9,
KPNA7, PRSS55, RGS8, ARL13A, HMX1, ZNF441, BLNK, NGDN, AQP4, CAP2, PDIA2, SLC23A1, KLHL35, ZNF300, GABRD, ARMCX5, BCO1, CDC14A, CMTM2, PPDPFL, SNUPN, GSTT2, CARD9, RPL10A, LIMS2,
INCA1, HPD, RGS11, NFE2L2, CORT, PKD2L1, NHLRC4, EDN1, BCLAF1, ADAD2, ARL6IP6, NACC1, OR2A42, ROM1, OPN1SW, MIGA1, VIPR1, RARG, PCSK6, HES1, MNMIP1, SP100, OXGR1, REPS1, MOXD1,
USH1G, DTNB, ITGB2, SMIM35, PHGDH, HAP1, LRRC24, MEIS2, MGST1, PKP1, UCP1, SUDS3, GPR83, ATP5MC2, SH3GLB1, SNX30, EGR3, FOXD1, MED30, SETD2, SLC11A1, PROX1, TM2D3, TMEM176B, C3orf80,
LOC124903372, CHRM1, F11, POMC, SLC6A9, PSAT1, BMP5, EIF2S2, MOS, TUBGCP6, SDHA, ZBTB20, TRIM73, MTHFD2, TOX4, VCX, IBA57, GBX2, SLIT2, MAGEB17, ZCCHC8, GGN, KRI1, CLCN1, MAGEA4,
FER1L6, TNFSF13, PCDHAC2, WNK4, CHST5, DAPL1, BSX, EMCN, STIM1, OR10H5, PROSER1, FBXO21, TMEM185A, RHD, CSNK2A2IP, HMX3, NMUR1, FKBP1C, CYP2D6, SLC36A2, ZSCAN30, MARCOL, R3HCC1L, HPCAL1, UACA,
ACSBG2, KLK6, DYRK2, ASCL5, NGB, APOC2, MDFIC2, CCP110, FBXO4, ATP2B3, F7, ENOSF1, GOLGA8J, MARCHF4, TRIM50, PENK, PCDHB4, SLC7A1, CMKLR1, PCDHB11, TMEM126B, LARGE1, CSTA, C1orf202, C19orf38,
GPT2, HRG, FCER1G, USP26, KCNH3, WAS, KIF26A, SUSD2, GJA4, PIEZO2, GSTK1, POLR3A, TRPM8, C8orf48, CLCA1, VPS50, WAC, ACOT12, TSHZ1, GMNC, TPPP, MTRF1L, USP50, SHISA9

Silenced gene: GTF3C2
